# CPC006 NCIH596 6H-bms-536924-11.1

Organism: Homo sapiens
Source: Enrichr library LINCS L1000 Chem Pert
Set type: genes differentially expressed after treatment with a drug or compound
Resource: https://clue.io/

Up-regulated or higher (70):
PRDX4, TBC1D1, MAP2K2, SPICE1, MRM1, MTMR7, PPFIBP1, PHKA1, RELB, COPZ2, BAG3, CCDC81, EHD2, NBR1, NRG1, TANK, DLGAP2, CEND1, AGK, NFKBIB, HOXA11, NAV2, PIK3R3, XK, NCR3,
HUS1, PKIG, CFLAR, AHNAK, JAG2, PNMA2, GPATCH3, LAMC3, CYP51A1, TRPM3, KLHL20, DNMT1, AKAP9, TAF6, BTBD3, PRR14, TADA3, WASHC3, CTSL, DYNC1LI2, PLEKHH3, FGF14, FOXM1, DCAF11, MEIS3P1,
FRS2, NPAS2, APOA1, OLFML1, ZNF451, OGT, GPRASP3, FEZ2, INTS3, MT1G, CAPN10, OXA1L, SFRP1, ADARB1, ELP4, TERF1, PPFIBP2, COPS8, IGHM, SNAP25

Down-regulated or lower (75):
CEP85 CCL5 FGFR2 CD33 CETN3 BSPRY ADGRE5 CASP6 ADCY2 SH3BP5 NRSN2 CMPK1 CA4 DOCK5 BLOC1S1 CD58 RAB27A HDAC6 BTC HFE ATP6V0C EPB41L2 CCND3 NRTN CPNE3
MELK PYGL CPS1-IT1 CRYGC BTF3 PAFAH1B3 NUP153 CDKN2D CLDN7 AMACR FMO2 NPRL2 AURKA CRYGB EHMT1 MTCL1 CEP135 GHRHR CNOT6 ELF4 HADHB HSPH1 AP2S1 AKT1 DSCC1
IFNA2 GRN FOXG1 CDH2 ETF1 CCR9 BCL7A GCNT3 CHN2 NREP ATP2B2 BLMH BLNK ALX3 CHD8 ACTL8 DNAH3 CAPRIN2 ATP13A3 RFX5 AQP1 RAB11FIP2 EML3 PLXND1 APOOL
